# BCL11A KO MOUSE GSE28333 CREEDSID GENE 1542

Organism: Mus musculus
Source: Enrichr library TF Perturbations Followed by Expression
Set type: genes differentially expressed after knockdown, knockout, mutation or overexpression of the named gene
Resource: http://www.ncbi.nlm.nih.gov/geo/

Up-regulated or higher (306):
Rps12, Nusap1, Ccnb1, Hmbs, Klhdc2, Swt1, Asb1, Nfe2, Ampd3, Cdkn3, Scoc, Pim1, Pdzk1ip1, Slc16a1, Stk17b, Tfrc, Dcun1d1, Marchf8, Cks1b, Ran, Tbcel, Abcb4, Alad, Mtfr1, Suco,
Blvrb, Klf1, Fbxo34, Slc3a2, Usp33, Hectd1, Helz2, Ddx5, Tspo, Rab8b, Luc7l3, Bmp2k, Pepd, Uros, Tuba1c, Serinc1, Rnf123, Unkl, Slc30a1, H4c3, Eif2ak1, Grina, Birc5, Ndufb9, Usp32,
Aldh1a1, Dhrs11, Cdkn2d, Add2, Ube2s, Map2k1, Mims2, Tmod1, Usp25, Irgm1, Map1lc3b, Paqr9, Snx15, Rab18, Tnfaip2, Depdc1a, Fam117a, Gtpbp2, Slc43a3, Ank1, Dck, Tubb4b, Slc38a5, Sec62, Ppm1b,
Tal1, Nadk2, Trim59, Agpat4, Sp3, Ppp1r15a, Pbk, Cd74, Vbp1, Gypa, Fcho2, Gcnt1, Rnf139, Noct, Dyrk3, Gypc, Mllt3, Fbxo30, Arl4a, Higd1c, Hemgn, Fech, Slc25a51, Emilin2, Rrm2,
Cmas, Cltc, Rhag, Bsdc1, Ubac1, Smc2, Sox6, Cdc42ep3, Wdr81, Atp5if1, Slc43a1, Tmx1, Dennd4a, Dapk2, GVINP1, Glul, Wdr26, Pcmtd2, Vopp1, Ube2o, Ccnb2, Ccne2, Yipf4, Ackr1, Dnajb4,
Tspan33, Mff, Ppp1r13b, Ermap, Tmcc2, Dek, Clk3, Lmo2, Cln8, Prokr1, Btg2, Kcnn4, Smc4, Slc30a9, Ccna2, Tspan8, Tspo2, Cdk1, Kctd20, Ube2b, St3gal5, Aftph, Bsg, Tuba4a, Kmt5c,
Cyb5a, Snca, Prpf18, Gtf2a2, Rgcc, Azin1, Herc1, Rad21, Bag1, Tmem131, Fhdc1, Tmem14c, Fbxo9, Picalm, Rsad2, Apeh, Taldo1, Chchd2, Mgst3, Gtf2e2, Sqstm1, Kpna2, Itga2b, Anp32e, G6pc2,
Spns2, Pigq, Ssbp3, Hycc1, Tcp11l2, Scart1, Rab5a, Ahsp, Rad23a, Rpl14, Nbr1, Adam10, Cox6b2, Ccdc71l, Ibtk, Cul4a, Ift140, Fzr1, Hipk1, Ifi35, Slc4a1, Cpox, Aqp1, Abcb10, Rfk,
Clk1, Hk1, Serinc3, Nt5c3, Mylip, Nxpe2, Cd14, Prdx2, Dok1, Ranbp10, Abcb6, Cmpk2, Mpst, Plaat3, Gpcpd1, Atf1, Gclm, Lpin2, Ubp1, Frmd4a, Odc1, Ube2h, Lgmn, Ppp2r1b, Smap1,
Usp18, Atosb, Arid3a, Gadd45a, Kel, Ppp1cb, Creg1, Ypel5, Srp14, Fryl, Usp7, Mki67, H2bc4, Cdkn1b, Cks2, Irf9, Cd24a, Sowaha, Atp5mk, Ypel4, Mad2l1bp, Nuf2, Urod, Isg15, Arl6ip1,
Ifi27, Glrx5, Spta1, Sertad2, Trim10, Eif1, Gpbp1, Tfdp2, Ppdpf, Ctse, Stradb, Tmem51, Chac2, Zfand6, Cpeb4, Fth1, Kdg4, Nars1, Rbm38, Ifrd2, Jpt1, Adrb2, Abcg2, Zfpm1, Mfhas1,
Icam4, Dnajb2, Lbr, Ctss, Vcp, Foxo3, Tnk2, Rnf145, NR1I4, Rpl35, Arrb1, Cat, Pnp, Cdca8, Atp5pb, Tent5c, Eif2s2, Ndrg2, Trak2, Pttg1, Gata1, Rhd, Hnrnpa2b1, Bud31, Prc1,
Eif5, Ube2c, Clcn3, Ect2, Xpo7, Vdac3

Down-regulated or lower (205):
Actb, Actg1, Actr3, Adipor1, Akap12, Alas2, Alox5ap, Anxa1, Anxa2, Anxa3, Arhgdia, Arhgdib, Arpc1b, Arpc2, Arrb2, Atp1b1, Atp5mc3, Bach2, Blnk, Bnip3l, Btg1, C1qbp, Camp, Capzb, Cbfb,
Ccl3, Ccndbp1, Ccnl1, Cd177, Cd52, Cd69, Cd72, Cd79b, Cdc25b, Ceacam1, Cerk, Cnn2, Coro1a, Crip1, Ctsg, Cyba, Cybb, Degs1, Dstn, Dusp1, Dusp6, Eef1a1, Eef1b2, Egr1, Eif4a2,
Eif5a, Emp3, Epx, Ero1a, Evi2b, Fam220a, Fau, Fcer1g, Fis1, Fos, Fpr2, Gabarapl2, Ghitm, Gmfg, Gng10, Gpx1, Hagh, Hnrnpa0, Hp, Hsp90ab1, Hsp90b1, Hspd1, Ier2, Ifi30, Ighm,
Iglc2, Iscu, Itgam, Itgb2, Jchain, Jun, Jund, Klf2, Klf4, Klf6, Klhl6, Lamtor4, Lcn2, Ldha, Lgals1, Lgals3, Lilrb4a, Lrg1, Lsp1, Ltf, Ly6d, Macroh2a1, Mmp8, Mmp9, Mpo,
Msra, Myb, Myl6, Mzb1, Ncf1, Nfkbia, Niban3, Nme2, Nop58, Npm1, Nr2f6, Oaz1, Pabpc1, Pafah1b3, Pde2a, Pebp1, Pfn1, Pgam1, Pgk1, Pgls, Pglyrp1, Pigq, Pkm, Plac8, Plbd1,
Pou2af1, Ppia, Ppp1ca, Prdx3, Prdx5, Prg2, Prtn3, Prxl2a, Psmd8, Psme1, Ptma, Ptpn6, Pygl, Rac2, Ranbp1, Rec114, Rgs2, Rhob, Rhog, Rnf11, Zfp36, Rpl10, Rpl10a, Rpl11, Rpl13,
Rpl18a, Rpl21, Rpl26, Rpl3, Rpl32, Rpl35a, Rpl36a, Rpl38, Rpl39, Rpl6, Rpl7a, Rplp0, Rplp1, Rps14, Rps17, Rps2, Rps23, Rps26, Rps29, Rps4x, Rps5, Rps8, Rpsa, S100a11, S100a4,
S100a6, S100a8, S100a9, Cd36, Serp1, Sh3bgrl3, Gda, Slc25a39, Slpi, Smarca4, Snhg8, Snx2, Specc1, Spib, Tecr, Thbs1, Tifa, Tmsb10, Tmsb4x, Lcp1, Tpt1, Tspan13, Tuba1b, Tyrobp, Vim,
Vpreb3, Wnk1, Xist, Ybx3, Zfp36l1

Study: GSE28333
